Procarbazine
Homo sapiens, Enrichr library LINCS L1000 Chem Pert Consensus Sigs

Set type: genes differentially expressed after treatment with a drug or compound
Resource: https://maayanlab.cloud/sigcom-lincs/#/Download

Up-regulated or higher (248):
ADGRG2, ADGRG6, ADM, AEBP1, AKAP12, AKR1B10, ALDH1A1, ALDH1A3, ALDH8A1, ANXA1, AOX1, ARL6IP1, ASPH, ATAD2, ATP6V1D, BRINP3, C1QTNF3, C1R, C1S, C4BPB, C6, CALD1, CASP10, CASP2, CAV1,
CAV2, CBX3, CCNA2, CCNB1, CCNE2, CCP110, CDC20, CDC6, CDCA4, CDH18, CDH19, CDH2, CDK1, CDKN2C, CENPN, CENPU, CFH, CHEK2, CIAO3, CILP, CKS1B, CLDN10, CLIC3, COL11A1, COL15A1,
CP, CRIP2, CRISP3, CSTA, CTTN, CXCL10, CXCL9, CYP26B1, CYP2E1, CYP3A5, DCK, DDX21, DDX42, DEPDC1, DLGAP5, DNAJC9, DPYD, DUOX2, ECM1, EIF5, EMP2, ENAH, ENO1, EPB41L2, ERBIN,
FADS3, FAM13A, FAM3C, FANCI, FGF13, FGFR1, FHL1, FXYD2, FZD6, FZD7, GC, GLS, GNPTAB, GPRC5B, GRB7, GSTA1, GTSE1, HLA-DQA1, HMGB1, HMGB2, HNRNPA2B1, HNRNPL, HNRNPR, HOXC10, HOXC6,
HSP90AA1, IFI16, IGFBP5, IL13RA2, IQCK, ITGA6, ITIH5, KCNJ16, LAMA4, LBP, LCN2, LDHB, LMNB1, LPCAT4, LUM, LYN, LYZ, MAD2L1, MAGEA12, MAGEA3, MAGEA4, MAGEA6, MAGEB2, MAN1A1, MCM10,
MELK, MGLL, MITF, MNAT1, MPHOSPH9, MSH2, MTHFD1, MUC4, MXRA5, MYRIP, NCAPG2, NEK7, NEMP1, NMU, NOAZFP, NOTCH2, NPM1, NR3C1, NRN1, NUDT1, NUSAP1, OAT, OIP5, ORC1, P2RY14,
PAEP, PBK, PCDH9, PCP4, PDGFD, PDP1, PEX11A, PHTF2, PI3, PKD2, PLA2G2A, PLAT, PLAU, PLOD2, PLPPR1, POLG2, POU4F1, PPM1B, PPP1R3C, PRAME, PRC1, PRIM1, PRKD3, PRR7, PSCA,
PSIP1, PTGES3, PTPN3, PTPRD, RACGAP1, RAD51AP1, RBM25, RBM26, RBM3, REG1A, REG3A, RFC2, RFC3, RNPS1, RRAS2, RRM2, S100A2, S100A7, S100A8, SCD, SCNN1A, SEMA3C, SERPINE2, SGCE, SGK1,
SHC1, SHMT1, SLC17A3, SLC25A1, SLC3A1, SLC6A8, SLCO1B3, SMAD1, SMC2, SMPDL3A, SMURF2, SNAI2, SNRPD3, SNX10, SPC25, SPDL1, SPRR1B, SRBD1, SRSF7, SSX1, ST6GALNAC2, STAT1, STK32B, STMN1, SULT1C2,
SUSD5, SUV39H1, TBL1XR1, TCL1B, TDO2, TFEC, TMEM255A, TMPO, TNFRSF11B, TNFRSF21, TPD52, TRAM1, TRIP13, TSPAN12, UAP1, UBA6, UBE2E3, UGP2, USP1, VDAC3, VRK1, XPO7, ZWINT

Down-regulated or lower (248):
SFRP4, HPCAL1, ANXA3, PLIN2, ENDOD1, GJA1, SCGB1A1, PLVAP, ENC1, RGCC, CCL20, RYR1, CD9, MMP9, GNG5, PHF20, SLPI, AQP4, COX17, ACYP2, KDM5D, SERPINH1, SYT1, CXCL1, KRT17,
TARP, ANK2, VPS51, KRT7, ZNF91, TUBB6, C3AR1, KIF5C, CLEC7A, ITGB2, GRB10, ZNHIT3, RTN2, DYNLRB1, SAMSN1, JAG1, COX7A2, ELF1, PPARD, CRABP2, SCG5, PNRC1, LXN, MAPK13, LAMTOR2,
TNIP1, DLK1, ALOX15B, GPR65, GABRP, ADO, NES, SOX9, CDC42EP4, TAGLN, TPP1, MID1IP1, ICAM2, PTP4A3, SERPINI1, RPS4Y1, C2CD2, JMJD6, MYL1, GSTP1, NDUFA3, IKZF1, RPS6KA2, PRDX2, IRS2,
RAB21, SELENOW, FZD10, CCDC92, TOB1, LTF, TUBA1A, ELOB, PAK1, LTBP1, EFNB2, DPM3, STX8, TIMM8B, CD74, UQCR11, RABAC1, TNNI1, GPX7, CXCL3, HEY1, TSC22D1, TBL1X, MLPH, PEG3,
AZGP1, RNASE1, SLC2A3, P4HTM, MYO6, CYP4B1, LAMP5, CLDN8, PUF60, SCAND1, MATN2, TREM1, PGLS, TNNC2, NAV2, TRPS1, ALOX5, STAR, EIF1AY, BTG2, DST, PDLIM4, ZFP36L1, ENTPD1, CKM,
GPM6B, MICAL2, NQO1, TTN, RELB, CST7, TNNC1, AOC1, SPRY2, MEF2C, PBX1, ELF5, HPGD, ECHDC2, NEFH, DSC2, ARHGEF3, MAP4K4, TSPAN8, TM4SF1, FAM107A, ALOX5AP, CYTIP, KRT19, COX7A1,
ITPKB, TTC3, CST1, LMBRD1, SFRP1, PDLIM1, PNPLA6, LRIG1, MYBPC1, SSR4, CRK, LDOC1, KCNJ15, NTRK2, SFTPD, JUP, CST3, TGFBR2, SH3YL1, DSP, HOPX, CCNB2, MBP, PPM1H, CSRP1,
STC2, S100A6, STUB1, GRIA2, TPBG, HSPG2, PDLIM5, OBSL1, TNNT1, THBS4, LGALS3, KLHL41, TRAPPC6A, XAF1, RAB9A, NEBL, IGFBP4, BEX1, RPS27L, KRT23, FTH1, CRABP1, GPR183, TFF3, MAST2,
AUTS2, TNNI2, CNOT4, TACSTD2, RGL2, COL9A2, CCL4, ITGAM, MGST3, COL4A5, GATA3, PTPRN2, GMFG, RPL36, CLC, SERPINA1, NOTCH1, RBP1, AREG, EVI2A, LAPTM5, ANXA6, ACACA, PYCARD, PTX3,
SELENOP, CA12, LSP1, SRC, CHP1, CXCL2, ABAT, BPHL, GAS6, HSPA1A, CLIC5, FRZB, ASS1, GPR18, ARHGEF2, CPA3, BAMBI, NCF4, TUBA4A, FXYD3, LRRN3, DDX3Y, CUTA
